Organism: Homo sapiens
Source: Enrichr library Microbe Perturbations from GEO
Set type: genes differentially expressed after infection
Resource: http://www.ncbi.nlm.nih.gov/geo/

Up-regulated or higher (379):
FAU, MICALL2, EIF1B, HEBP1, H2BC5, ZNF23, LAPTM4A, FAM117A, PSMA6, GLA, PSMG2, TSPAN13, YWHAG, VWA5A, LOC644656, SOD1, SPINK4, RPL36AL, PSMD9, KLF10, BCAS2, MRPL49, NEAT1, EIF4H, HSP90AB1,
CLC, PRC1, GSTO1, DDX5, PSMD6, JAGN1, H3C10, HSP90AA1, HNRNPH2, PTGES3, PET100, TMEM135, ZCCHC8, PSMA7, LINC01089, DNAJA1, ARRDC4, RAB8B, RIMS1, TMEM70, WASH3P, ATP6V0B, DDI2, RIC8A, HSPB1,
CTNNAL1, PSMD14, RYBP, IER5, POMP, PIK3R1, MOSPD1, ID2B, H2BC12L, HSPE1, RSRP1, CACYBP, RASD1, RNF139-DT, RBX1, LBH, H2BC12, TUFT1, CDKN3, UBAC1, CORO1C, NRBP1, ULK1, MTMR4, CTSLP8,
LEPROT, CHMP5, VPS37B, NQO2, PSMC6, RPL24, MIR22HG, ARF4, HIGD1A, NACA4P, CKS2, ATG4A, LUC7L3, LOC285812, RCL1, MORF4L1, GCNA, IER2, ATG2A, SLC10A3, FBXO30, HNRNPA2B1, EHD1, RPS3, MAPK6,
LYSMD3, HSPA5, GTF2IP1, CCDC47, TALDO1, SNHG1, SRSF2, SUB1, CLK1, PSMD12, LRIF1, RPL6, TAF7, SELENOK, WASH2P, DNAJB6, EIF2S1, PRG2, PPME1, ADM, PSMD10, CD36, CTSL, TDP2, MIR23AHG,
H2BC21, AQP3, MT-CO1, CLN8, GCLM, GAPDH, CHAC2, CDYL, CSRNP1, SERTAD1, PHF13, DDX21, FASTKD5, ASH1L-AS1, MMD, PTTG1IP, BSG, TBPL1, DAD1, NDUFV2, DNTTIP2, LINC00324, PSMD13, MAD2L1BP, NPIPB5,
LOC100507448, GSR, SAT1, TMEM158, H2AJ, PPP1R15B, MRPL18, CLEC2B, FAM8A1, ATF4, BAG3, NDEL1, ISG20, H2BC10, H2BC6, ART4, ANKMY2, TPST2, ACTG1, REEP4, SRXN1, CCRL2, LXN, MALAT1, SRSF5,
TMEM140, PSMA4, SRGN, CBLL1, SEC22B, FERMT3, POTEKP, EAPP, BZW2, CPOX, DNAJB1, TIMM23, EPM2AIP1, ELF4, STIP1, WASH7P, FLJ46875, AHDC1, CIAO2B, ERV3-2, TSG101, GPCPD1, MAT2A, DDIT4, YPEL4,
THAP4, KPNA2, HSPA1A, FHL2, SETD1B, VDAC2, TTC32, ATP6V1B2, RRAD, HADHB, CBX7, SERTAD3, FOSL1, ARRDC3, PEDS1, MAFG, ADRM1, ATP5MJ, ARL8B, UTP3, ZFAND2A, NXF1, H2BC9, ABCB6, NARF,
DIPK2A, RAN, H3-3B, LOC100128737, BTG1, RFESD, TRAPPC2, SLC7A11, GADD45A, PSMB1, H1-2, TM2D3, CXCL8, DPM1, CITED2, SIRT3, PI4KAP2, TXN, SNHG10, H2BC7, MMADHC, TUBA4A, ODC1, RUMY4, BTG2,
BET1L, B4GALT5, ATG14, HSPA8, TXNRD1, RPS27L, ASAH1, NET1, CHST2, RHAG, ZCCHC2, MTURN, MAFK, RPL17, WEE1, H2AC6, RBM4, ZNF767P, HSPA6, PIM3, CRY1, HSPH1, MORF4L2, CEP20, UGCG,
SNRNP200, PNMA1, RPS7, PRMT3, LAMTOR5, PCID2, H2AC19, GABARAPL1, CWC15, TAL1, PRKAB1, NPM1, AKR1C1, TSC22D1, RNF24, CDC20, ASF1A, LOC81691, PI4K2A, SRP19, RAB9A, STMP1, BEX1, JARID2, RSRC2,
FAM53C, TPRA1, SNRPG, EIF4A3, CNBP, NAP1L5, TXNIP, KHDC4, OFD1, C1D, ARID3A, TXN2, TSPYL4, MYL12A, PFDN4, H2AC14, FOSB, STAM, DEDD2, ID2, NORAD, THAP9-AS1, ADNP2, RAP1B, HNRNPU,
TRMT112, SRSF9, DKC1, YPEL5, CCNA2, BLOC1S2, CYTOR, HTATIP2, GPBP1, NACA, USP20, MYL12B, RNF19A, TRIM59, PPP2R5E, CTR9, APOBEC3C, PCF11, TXNL1, RFC3, GYPA, C14orf119, BTAF1, UQCRFS1, HJURP,
TERF2IP, TMBIM1, GLUL, LOC100289230, EIF4A1, TOPORS, PSMD1, PPP1R15A, LMNA, ZC3HAV1, LOC100286909, SNHG32, SLC30A1, NMI, GTF2B, PSMB4, MAFF, NDUFB9, HSPA1B, CNIH1, SLC25A3, MACO1, PPP1R3B, HMOX1, SNRPA,
TP53BP2, RPL9, TOR1B, IL6ST

Down-regulated or lower (221):
MFHAS1 YBX1 VTI1B CHPT1 PSME1 ATP5F1E MKRN1 SYNE3 UBAP1 CPEB4 XPOT MARF1 TLCD4 PITHD1 TBC1D3H CDIPT RNF14 TUBB FECH HUWE1 ACTR10 ANK1 RPL39 LOC728825 PABPC3
RPL41 SNX3 KIR2DS5 MT-ND3 HBBP1 HDGF RNF10 GABARAP KRT1 SELENBP1 FBXO7 HLA-C HEPACAM2 CMPK2 TOP1 HBB IARS1 RETREG2 OPTN STX17-AS1 HERC2P9 HBG2 HBQ1 PINK1 TPT1
TMSB4X RPS12 GNAO1 EEF1A1 PLCL2 SLC22A4 NCOA4 HNRNPK GNAS UBC RPLP1 LYL1 CAT PRDX5 HK1 GNA12 TYMS GFUS STOM LGALS3 PABPC1 AP2S1 TMOD1 TRIM58 KLF3
HSD17B11 LOC440028 PRDX2 MT-ND2 BBOF1 GYPC PTP4A2 KLHDC8A RPL21 RIPOR3 EPB41 OAT YBX3 C6orf62 AMFR JTB DENND4A SH3BGRL3 PIP4K2A IFI27 KIR2DL5A LAMTOR1 SLC25A39 OR2W3 STRADB
RPS3A BNIP3L BPGM BIRC2 LRRC8A FTH1P5 TUBA1C WDR83OS LPIN2 H4C3 TSPAN5 DEK CEBPB RRAGC OAZ1 XK VCF1 JAZF1 TFDP1 GPX4 RPIA DCAF12 FTH1 USP7 ANP32E
CETN2 MAT2B RPS29 ISCA1 BAG1 MT2A MBNL3 TFRC MXI1 RNF182 CA1 TRAK2 ADIPOR1 CSDE1 NDUFA1 H3P6 ISCU MARCHF8 SNCA GSPT1 RPL4 WWC3 FOXO3 TRIB3 ZBTB16
SLC25A5 MT-CO2 GLRX5 GABARAPL2 ATP6V0C PNRC1 HBM ERFE HBA1 ANP32B SLC25A37 RPL11 ZMAT2 RNF11 HES6 EIF1AY GUCD1 RPL30 METTL9 TUBA1B MARCHF2 GPR146 ABCB10 EPB42 CYSTM1
FTL GCLC RPS11 B2M TMCC2 CREG1 KTN1 TMA7 RANBP10 CD59 ZWINT AHSP CCNI RPL23A GID8 DMTN NPEPPS SLC7A5 ITM2B TCEA1 KLHDC2 UBB UBA52 ALAS2 IGF2BP2
SIAH2 HLA-A PCGF5 MIMS2 PCBP1 SGSH TOMM6 UBALD2 E2F2 ARL4A LRP10 DCAF6 F8A1 TBCEL FBXO9 UBE2E3 EEF1A1P9 HBD CCNDBP1 TSC22D3 SLC2A1

Gene list: Plasmodium falciparum_human_CD34+ hematopoietic stem cells_GDS4558_microbe:211
Study: GDS4558
